Organism: Homo sapiens
Source: Enrichr library LINCS L1000 Chem Pert
Set type: genes differentially expressed after treatment with a drug or compound
Resource: https://clue.io/

Up-regulated or higher (37):
AASS, ADH5, CCL17, CCL25, CCND2, CDH3, CEP76, CHD5, CPD, CYP2E1, DSG2, EDA, EI24, GRID2, GYS1, HSPA1L, ITPR1, KCND3, KIF22, MNAT1, NALF2, NFATC3, NOTCH1, NPHP4, NRF1,
NRSN2, NRTN, PAX4, PLCE1, PTK2B, RPAP1, SEC63, SLC27A3, SMC1A, SORBS3, UBQLN2, XK

Down-regulated or lower (11):
- ADK (adenosine kinase)
- ANKRD2 (ankyrin repeat domain 2)
- ARID5B (AT-rich interaction domain 5B)
- AURKA (aurora kinase A)
- CCND3 (cyclin D3)
- CFAP68 (cilia and flagella associated protein 68)
- COL8A1 (collagen type VIII alpha 1 chain)
- COPB2 (coat protein complex I subunit beta 2)
- HEATR1 (HEAT repeat containing 1)
- MAPKAPK2 (MAPK activated protein kinase 2)
- NOSIP (nitric oxide synthase interacting protein)

Gene set: CPC018 HT29 6H-rottlerin ncgc00025228-11-10.0
